CPC013 VCAP 24H-BRD-K52914903-10.0
Homo sapiens, Enrichr library LINCS L1000 Chem Pert

Set type: genes differentially expressed after treatment with a drug or compound
Resource: https://clue.io/

Up-regulated or higher (59):
DDX19A, PIGB, QTMAN, APOC4, CD164, CD6, ATP9A, DNAJC9, ATXN7L1, CYB5B, NOTCH1, CDC14A, FLT1, GREM2, SMARCA4, CSNK1G1, ACAT1, GYPA, GAR1, CD7, AVIL, IKBKB, ABLIM1, CA9, CA12,
MIR9-1HG, EIF4EBP2, CENPN, ASGR1, GUCY1B2, CD84, CDK2, RAB27A, AURKA, ATAT1, HNRNPH2, ASGR2, FN1, GNAQ, ZNF862, EIF4E2, CASKIN2, CALM1, GYS1, CAPRIN2, AKR1C1, APOE, ARHGAP35, KYAT3, GUCY1B1,
CASP6, CDKN2A, AZI2, BABAM2, ASMT, ADGRB3, ADAMTS2, CDC45, ACSL5

Down-regulated or lower (59):
ACLY, BAG3, BCAR3, BNIP3, CALU, CAT, CLCNKB, CNOT4, CYCS, DTNA, DTX2, EHBP1, ELOVL6, FRMPD4, HAVCR1, HSPG2, HUWE1, IBTK, IFNA14, IFNGR1, IMPDH1, INPP4A, IQCH, IQSEC3, KCNA6,
KCNK5, KLK13, KRT16, L1CAM, LOXL2, MBNL1, MCUR1, MLNR, MPP3, MVB12B, NFATC4, NOX4, NPAS2, NPM1, PATJ, PLSCR2, PPIA, PPP1R14B, PPP4C, PRDM5, PRKCI, PSMB1, RALBP1, SLC29A1, TAF6,
TAX1BP1, TBC1D1, TBX10, TCFL5, TGM2, TM4SF1, USP7, VEGFA, ZFAND5
